BRD-K57732441_-666_MCF7_6.0_h_10.0_um
Homo sapiens, Harmonizome dataset LINCS L1000 CMAP Signatures of Differentially Expressed Genes for Small Molecules

Set type: small molecule perturbation
Association: gene-small molecule associations by differential expression of gene following small molecule perturbation
Measurement: gene expression by L1000 assay

Increased expression (50):
1060P11.3, ABHD3, ARNT2, BGN, BLNK, CA2, CACNA2D2, CCN2, CCND2, CD24, CD40, CD52, CEP15, CFD, CIAO3, COL11A1, CYP4B1, EIF5A, FGFR2, H2BC8, HCK, HLA-DQA1, HNRNPH1, HSPA1A, HSPA6,
HSPA8, HSPH1, LTB, LYZ, MAN1A1, MTSS1, NCF2, PAPSS2, PID1, PLEKHM1, PTGDS, RAB21, RAPGEF5, RGCC, S100A8, SERINC5, SH3TC1, SPON1, SQOR, SRGN, TOB1, TPSAB1, TPSB2, UCP2, WSB2

Decreased expression (27):
TACSTD2, SRPX, TIPARP, ENDOD1, NACC2, SRC, PLAGL1, DSP, SATB1, LGALS1, NFE2L2, GOLM1, EIF4G1, MUC1, NR4A2, HNMT, RHOBTB3, EGR3, PRMT1, MEIS1, PRDX4, ATP1A1, TLCD3A, POSTN, MAFF,
PSRC1, RAB38
